Organism: Homo sapiens
Source: Enrichr library LINCS L1000 Chem Pert
Set type: genes differentially expressed after treatment with a drug or compound
Resource: https://clue.io/

Up-regulated or higher (68):
- ACOT9 (acyl-CoA thioesterase 9)
- ALG8 (ALG8 alpha-1,3-glucosyltransferase)
- APOE (apolipoprotein E)
- ATP2B2 (ATPase plasma membrane Ca2+ transporting 2)
- ATP5F1D (ATP synthase F1 subunit delta)
- ATP5MJ (ATP synthase membrane subunit j)
- ATP6V0A1 (ATPase H+ transporting V0 subunit a1)
- ATRAID (all-trans retinoic acid induced differentiation factor)
- CCDC33 (coiled-coil domain containing 33)
- CCDC40 (coiled-coil domain 40 molecular ruler complex subunit)
- CEP76 (centrosomal protein 76)
- CFAP68 (cilia and flagella associated protein 68)
- CUL4B (cullin 4B)
- DBH (dopamine beta-hydroxylase)
- DCP1A (decapping mRNA 1A)
- DPM3 (dolichyl-phosphate mannosyltransferase subunit 3, regulatory)
- ECPAS (Ecm29 proteasome adaptor and scaffold)
- EDA2R (ectodysplasin A2 receptor)
- ERC2 (ELKS/RAB6-interacting/CAST family member 2)
- ETAA1 (ETAA1 activator of ATR kinase)
- ETHE1 (ETHE1 persulfide dioxygenase)
- HTR2C (5-hydroxytryptamine receptor 2C)
- INO80B (INO80 complex subunit B)
- NPEPL1 (aminopeptidase like 1)
- NR4A2 (nuclear receptor subfamily 4 group A member 2)
- PIGB (phosphatidylinositol glycan anchor biosynthesis class B)
- PLP1 (proteolipid protein 1)
- PLSCR2 (phospholipid scramblase 2)
- PLSCR4 (phospholipid scramblase 4)
- PLXDC1 (plexin domain containing 1)
- PLXNA1 (plexin A1)
- PLXNB1 (plexin B1)
- PLXNB2 (plexin B2)
- PPP2R5D (protein phosphatase 2 regulatory subunit B'delta)
- PPP6R1 (protein phosphatase 6 regulatory subunit 1)
- PRDM2 (PR/SET domain 2)
- PRKCI (protein kinase C iota)
- PRPF18 (pre-mRNA processing factor 18)
- REEP4 (receptor accessory protein 4)
- RFPL2 (ret finger protein like 2)
- RFX1 (regulatory factor X1)
- RGS5 (regulator of G protein signaling 5)
- RIMS2 (regulating synaptic membrane exocytosis 2)
- RNASEH2A (ribonuclease H2 subunit A)
- RPA1 (replication protein A1)
- RPL18 (ribosomal protein L18)
- RREB1 (ras responsive element binding protein 1)
- SIGLEC8 (sialic acid binding Ig like lectin 8)
- SIKE1 (suppressor of IKBKE 1)
- SKIC2 (SKI2 subunit of superkiller complex)
- SLC22A1 (solute carrier family 22 member 1)
- SLC29A1 (solute carrier family 29 member 1 (Augustine blood group))
- SLC30A10 (solute carrier family 30 member 10)
- SLC38A6 (solute carrier family 38 member 6)
- SLC38A7 (solute carrier family 38 member 7)
- SLC3A2 (solute carrier family 3 member 2)
- SOD2 (superoxide dismutase 2)
- SOX11 (SRY-box transcription factor 11)
- SPINK2 (serine peptidase inhibitor Kazal type 2)
- SPPL2B (signal peptide peptidase like 2B)
- SQLE (squalene epoxidase)
- SRC (SRC proto-oncogene, non-receptor tyrosine kinase)
- SRGN (serglycin)
- SRPK3 (SRSF protein kinase 3)
- SSTR3 (somatostatin receptor 3)
- SYTL2 (synaptotagmin like 2)
- TBPL1 (TATA-box binding protein like 1)
- UBR5 (ubiquitin protein ligase E3 component n-recognin 5)

Down-regulated or lower (34):
ADGRB1 ANO10 ARHGAP28 B3GAT3 BAHD1 BATF BHMT2 BRD3OS CA12 CASKIN2 CBFA2T2 CEP97 CNOT4 COL8A1 DHRS2 DHRS9 DLGAP4 DNTTIP2 ETF1 GABBR1 GADD45A GOLPH3 HHEX MARS1 NAXD
NOTCH1 NPM1 NPM3 NRG1 PSMC6 PVRIG SLC1A4 TERF2IP ZSWIM1

Gene list: CPC006 VCAP 6H-BRD-K08316444-0.63
